CPC020 PC3 24H-phylloquinone-10.0
Homo sapiens, Enrichr library LINCS L1000 Chem Pert

Set type: genes differentially expressed after treatment with a drug or compound
Resource: https://clue.io/

Up-regulated or higher (5):
ACKR4, VIPAS39, SPR, ADCK2, NRG1

Down-regulated or lower (17):
- ADAM17 (ADAM metallopeptidase domain 17)
- AKAP13 (A-kinase anchoring protein 13)
- ALDH7A1 (aldehyde dehydrogenase 7 family member A1)
- CD24 (CD24 molecule)
- COPZ1 (coat protein complex I subunit zeta 1)
- EXTL1 (exostosin like glycosyltransferase 1)
- FUBP1 (far upstream element binding protein 1)
- GAL3ST1 (galactose-3-O-sulfotransferase 1)
- GRM2 (glutamate metabotropic receptor 2)
- ITCH (itchy E3 ubiquitin protein ligase)
- KCND3 (potassium voltage-gated channel subfamily D member 3)
- LSR (lipolysis stimulated lipoprotein receptor)
- NIPSNAP1 (nipsnap homolog 1)
- PIN1 (peptidylprolyl cis/trans isomerase, NIMA-interacting 1)
- RAI14 (retinoic acid induced 14)
- RBM15B (RNA binding motif protein 15B)
- TPD52L2 (TPD52 like 2)
